Gene list: AA-24-UO04_0.1uM
Species: Homo sapiens
Database: Harmonizome dataset NIBR DRUG-seq U2OS MoA Box Gene Expression Profiles
Description: Dose=0.1uM, 3-(1-methylpiperidin-4-yl)-1H-indol-5-ol, HTR1E agonist;HTR1F agonist targeting HTR1E, HTR1F (Novartis, 2438)
Link: https://pubchem.ncbi.nlm.nih.gov/compound/2438
Set type: drug perturbation
Association: gene-drug perturbation associations by differential expression of gene following drug perturbation
Measurement: gene expression by RNA-seq

Increased expression (60):
GNG5, RPS18, RPS16, RPL18A, RPS14, MYL2, ZNF90, SRMS, COX8A, RPL37A, OVOL1, UQCR10, EIF5AL1, URGCP-MRPS24, OLFML3, NDUFB10, RPS15, WDR46, LGALS1, RPL28, ATOX1, RRP9, MICOS13, APEH, SEC61A1,
SNRPB, FTL, MYL6B, HNRNPH3, TIMMDC1, NDUFA13, RPL15, CHRNB2, NDUFA3, MAGED1, ARL9, SPCS1, TBCB, MAPKAPK3, NDUFA11, FAU, ATP5MC2, PLEC, KRT17, AHCYL1, PAFAH1B3, RBBP8NL, PTOV1, MAP7D1, MFAP2,
POLR2L, COX6B1, MED25, BCAR1, TIMM17B, SSR4, RPS27, SNRPD2, PHPT1, TLCD1

Decreased expression (52):
RPL39L, ACTG1, HNRNPDL, RPL3, MTCH1, DPY30, BCL7B, TWF1, PRAME, STMN1, LRRC37B, ZFP64, PPP1R10, HNRNPAB, S100A10, MAGEF1, LAPTM4B, NME1-NME2, METTL9, WDR45B, RPS23, TARDBP, VAMP3, TOMM34, YBX1,
ZNF706, PRIM2, HADHB, SMIM12, NIPSNAP3A, RBM3, NME4, RPL4, NR1D1, MFN2, RSL24D1, DYNLL1, MACROD1, GNAS, UBXN2B, LMCD1, COX6C, MUSK, C1orf56, GPAT4, NAA50, MRM2, ESPL1, NFKBIA, GLRX5,
ATP5PF, ECHDC1
